Gene set: Actionable unique pairs drug recommended, PMC5085745 (Table1)
Species: Homo sapiens
Database: Enrichr library Table Mining of CRISPR Studies
Study: PMC5085745
Set type: hits from tables of published CRISPR screens

Genes (21):
VKORC1, TPMT, UGT1A1, DPYD, CFTR, RYR1, ASS1, POLG, CYP2D6, ABL2, CACNA1S, CPS1, IFNL3, HPRT1, NAGS, ASL, CYP2C19, OTC, GBA1, G6PD, CYP2C9
